Organism: Homo sapiens
Source: Enrichr library Drug Perturbations from GEO 2014
Set type: genes differentially expressed after treatment with a drug or compound
Resource: http://www.ncbi.nlm.nih.gov/geo/

Up-regulated or higher (39):
- AF116695
- AF194537
- ARL6IP1 (ARL6 interacting reticulophagy regulator 1)
- AZIN1 (antizyme inhibitor 1)
- C6orf62 (chromosome 6 open reading frame 62)
- CD46 (CD46 molecule)
- CEP350 (centrosomal protein 350)
- CGGBP1 (CGG triplet repeat binding protein 1)
- DSPP (dentin sialophosphoprotein)
- EIF2A (eukaryotic translation initiation factor 2A)
- FAM30A (family with sequence similarity 30 member A)
- GOLGA8A (golgin A8 family member A)
- HERC2P9 (HERC2 pseudogene 9)
- ITM2B (integral membrane protein 2B)
- LIMS1 (LIM zinc finger domain containing 1)
- METTL9 (methyltransferase 9, His-X-His N1(pi)-histidine)
- MT-ATP6 (mitochondrially encoded ATP synthase 6)
- N4BP2L2 (NEDD4 binding protein 2 like 2)
- NCOA7 (nuclear receptor coactivator 7)
- PHF20 (PHD finger protein 20)
- PRKACB (protein kinase cAMP-activated catalytic subunit beta)
- R44974
- RAPGEF2 (Rap guanine nucleotide exchange factor 2)
- RBM22 (RNA binding motif protein 22)
- RPL22 (ribosomal protein L22)
- RPS3 (ribosomal protein S3)
- RPS9 (ribosomal protein S9)
- SARAF (store-operated calcium entry associated regulatory factor)
- SLC25A6 (solute carrier family 25 member 6)
- SLC40A1 (solute carrier family 40 member 1)
- TAL1 (TAL bHLH transcription factor 1, erythroid differentiation factor)
- TGOLN2 (trans-golgi network protein 2)
- TIA1 (TIA1 cytotoxic granule associated RNA binding protein)
- TIPARP (TCDD inducible poly(ADP-ribose) polymerase)
- TMEM123 (transmembrane protein 123)
- TMT1A (thiol methyltransferase 1A)
- UBR1 (ubiquitin protein ligase E3 component n-recognin 1)
- VPS26A (VPS26 retromer complex component A)
- XIST (X inactive specific transcript)

Down-regulated or lower (100):
AI740796, ANP32E, ARF6, ARNT, BASP1, BAZ1A, BE218428, BE312027, BF112006, BIVM, BLOC1S2, C1QBP, CALM3, CDC42SE1, CDC7, CHORDC1, CLC, CTBP1, CTNNB1, DDX3X, DOCK5, EIF1AY, EIF4E, ELOVL6, ESYT2,
ETV5, EZR, FAIM, FAM76B, FLCN, GGA2, GHITM, GLYR1, GRSF1, HELZ, HNRNPDL, INHBC, LOC100507328, LOC100510047, LOC728769, LOC93622, MALSU1, MAPK1IP1L, MCM4, MDN1, MED1, MIR17HG, MTHFD1L, NAA40, PALM2AKAP2,
PDS5B, PFAS, PGK1, PM20D2, PNN, PPARGC1B, PRKDC, PUS7, QRICH1, RAB12, RAB27A, RAB5IF, RAD23B, RBM25, RIOX1, RNF149, RPLP2, SAC3D1, SCD, SEPTIN7, SERBP1, SFXN4, SHMT2, SLC12A2, SLC19A1,
SLIRP, SMS, SNRPA1, SNRPE, SPTBN1, SRRM1, SRSF3, SSR1, TCP1, TFB2M, TIFA, TMEM33, TMEM97, TPI1, TPP2, TRA2A, TSC22D2, TYW3, UHRF1, VDAC1, WSB2, YWHAB, ZBTB2, ZCCHC7, ZNG1A

Set: imatinib homo sapiens gpl570 gds4047 chdir
Study: GDS4047
